# Prestwick-1080-4354

Organism: Homo sapiens
Source: Harmonizome dataset CMAP Signatures of Differentially Expressed Genes for Small Molecules
Set type: small molecule perturbation
Association: gene-small molecule associations by differential expression of gene following small molecule perturbation
Measurement: gene expression by microarray

Increased expression (100):
- ACE2 (angiotensin converting enzyme 2)
- ACSBG1 (acyl-CoA synthetase bubblegum family member 1)
- ADAM12 (ADAM metallopeptidase domain 12)
- ALDOB (aldolase, fructose-bisphosphate B)
- ALOXE3 (arachidonate epidermal lipoxygenase 3)
- ASMT (acetylserotonin O-methyltransferase)
- ASPH (aspartate beta-hydroxylase)
- ATXN7L1 (ataxin 7 like 1)
- BICC1 (BicC family RNA binding protein 1)
- BTF3P11 (basic transcription factor 3 pseudogene 11)
- BTNL8 (butyrophilin like 8)
- CDC14B (cell division cycle 14B)
- CEP135 (centrosomal protein 135)
- CEP41 (centrosomal protein 41)
- CHST4 (carbohydrate sulfotransferase 4)
- CLDN14 (claudin 14)
- COL7A1 (collagen type VII alpha 1 chain)
- COX6A2 (cytochrome c oxidase subunit 6A2)
- CTNNA1 (catenin alpha 1)
- CYP4F12 (cytochrome P450 family 4 subfamily F member 12)
- DDX3X (DEAD-box helicase 3 X-linked)
- EFS (embryonal Fyn-associated substrate)
- EGF (epidermal growth factor)
- EN2 (engrailed homeobox 2)
- FBXL18 (F-box and leucine rich repeat protein 18)
- FCER1G (Fc epsilon receptor Ig)
- FGF16 (fibroblast growth factor 16)
- FRMD1 (FERM domain containing 1)
- FRMD8 (FERM domain containing 8)
- FYB1 (FYN binding protein 1)
- GRM6 (glutamate metabotropic receptor 6)
- HCLS1 (hematopoietic cell-specific Lyn substrate 1)
- HROB (homologous recombination factor with OB-fold)
- HS3ST1 (heparan sulfate-glucosamine 3-sulfotransferase 1)
- HSD3B1 (hydroxy-delta-5-steroid dehydrogenase, 3 beta- and steroid delta-isomerase 1)
- IFI44 (interferon induced protein 44)
- IFT54 (intraflagellar transport 54)
- IGF2BP3 (insulin like growth factor 2 mRNA binding protein 3)
- INPP5J (inositol polyphosphate-5-phosphatase J)
- IRF8 (interferon regulatory factor 8)
- JPH3 (junctophilin 3)
- KCNA3 (potassium voltage-gated channel subfamily A member 3)
- KCNJ5 (potassium inwardly rectifying channel subfamily J member 5)
- KLK3 (kallikrein related peptidase 3)
- KRT19P2 (keratin 19 pseudogene 2)
- KRTAP2-4 (keratin associated protein 2-4)
- LILRB3 (leukocyte immunoglobulin like receptor B3)
- LIMK1 (LIM domain kinase 1)
- LPAR4 (lysophosphatidic acid receptor 4)
- LRRC75B (leucine rich repeat containing 75B)
- LTC4S (leukotriene C4 synthase)
- LYZL6 (lysozyme like 6)
- MAPK8 (mitogen-activated protein kinase 8)
- MBD2 (methyl-CpG binding domain protein 2)
- MEAK7 (MTOR associated protein MEAK7)
- MIER2 (MIER family member 2)
- MRAS (muscle RAS oncogene homolog)
- MUC3B (mucin 3B, cell surface associated)
- MYRIP (myosin VIIA and Rab interacting protein)
- NDUFAF5 (NADH:ubiquinone oxidoreductase complex assembly factor 5)
- NHERF2 (NHERF family PDZ scaffold protein 2)
- NRG1 (neuregulin 1)
- OLFM4 (olfactomedin 4)
- OR10J1 (olfactory receptor family 10 subfamily J member 1)
- OR1E1 (olfactory receptor family 1 subfamily E member 1)
- PCDHGA8 (protocadherin gamma subfamily A, 8)
- PIK3CD (phosphatidylinositol-4,5-bisphosphate 3-kinase catalytic subunit delta)
- PMCHL1 (pro-melanin concentrating hormone like 1 (pseudogene))
- PML (PML nuclear body scaffold)
- PRLH (prolactin releasing hormone)
- PTGER1 (prostaglandin E receptor 1)
- QTGAL (queuosine-tRNA galactosyltransferase)
- RAB3B (RAB3B, member RAS oncogene family)
- RBM17 (RNA binding motif protein 17)
- RMND5A (required for meiotic nuclear division 5 homolog A)
- RPLP2 (ribosomal protein lateral stalk subunit P2)
- RPS11 (ribosomal protein S11)
- SCRG1 (stimulator of chondrogenesis 1)
- SGCD (sarcoglycan delta)
- SHMT1 (serine hydroxymethyltransferase 1)
- SIM2 (SIM bHLH transcription factor 2)
- SLA (Src like adaptor)
- SLC16A3 (solute carrier family 16 member 3)
- SLC17A4 (solute carrier family 17 member 4)
- SLC24A1 (solute carrier family 24 member 1)
- SLC30A10 (solute carrier family 30 member 10)
- SYNE1 (spectrin repeat containing nuclear envelope protein 1)
- TAGLN3 (transgelin 3)
- TM6SF2 (transmembrane 6 superfamily member 2)
- TMLHE (trimethyllysine hydroxylase, epsilon)
- TNIK (TRAF2 and NCK interacting kinase)
- TP63 (tumor protein p63)
- TPSAB1 (tryptase alpha/beta 1)
- TRIM22 (tripartite motif containing 22)
- TRIM31 (tripartite motif containing 31)
- UNC13A (unc-13 homolog A)
- UTS2 (urotensin 2)
- VCAN (versican)
- ZNF235 (zinc finger protein 235)
- ZNF423 (zinc finger protein 423)

Decreased expression (99):
- R3HCC1L (R3H domain and coiled-coil containing 1 like)
- RAC3 (Rac family small GTPase 3)
- STARD3 (StAR related lipid transfer domain containing 3)
- ACTG2 (actin gamma 2, smooth muscle)
- UROS (uroporphyrinogen III synthase)
- TSPO (translocator protein)
- MALL (mal, T cell differentiation protein like)
- PITPNM1 (phosphatidylinositol transfer protein membrane associated 1)
- BCAS4 (breast carcinoma amplified sequence 4)
- CLEC16A (C-type lectin domain containing 16A)
- SLC35C1 (solute carrier family 35 member C1)
- MOGS (mannosyl-oligosaccharide glucosidase)
- DDIT3 (DNA damage inducible transcript 3)
- CDK20 (cyclin dependent kinase 20)
- ARHGEF16 (Rho guanine nucleotide exchange factor 16)
- THAP7 (THAP domain containing 7)
- CRIP2 (cysteine rich protein 2)
- SH3GLB2 (SH3 domain containing GRB2 like, endophilin B2)
- MICAL1 (microtubule associated monooxygenase, calponin and LIM domain containing 1)
- PECR (peroxisomal trans-2-enoyl-CoA reductase)
- GPR143 (G protein-coupled receptor 143)
- CCNO (cyclin O)
- HDAC5 (histone deacetylase 5)
- RPP25 (ribonuclease P/MRP subunit p25)
- ZNF747 (zinc finger protein 747)
- CYP2R1 (cytochrome P450 family 2 subfamily R member 1)
- CBX8 (chromobox 8)
- TPST2 (tyrosylprotein sulfotransferase 2)
- METRN (meteorin, glial cell differentiation regulator)
- LIN7A (lin-7 cell polarity scaffold A)
- ZBTB48 (zinc finger and BTB domain containing 48)
- ZNF282 (zinc finger protein 282)
- FBXL6 (F-box and leucine rich repeat protein 6)
- GRAMD1C (GRAM domain containing 1C)
- DHX35 (DEAH-box helicase 35)
- OAS3 (2'-5'-oligoadenylate synthetase 3)
- IFI6 (interferon alpha inducible protein 6)
- LY6E (lymphocyte antigen 6 family member E)
- NBEAL2 (neurobeachin like 2)
- NXPH4 (neurexophilin 4)
- CUEDC1 (CUE domain containing 1)
- RRAGB (Ras related GTP binding B)
- BOLA1 (bolA family member 1)
- VARS1 (valyl-tRNA synthetase 1)
- CDKN2D (cyclin dependent kinase inhibitor 2D)
- ZNF74 (zinc finger protein 74)
- TRIM25 (tripartite motif containing 25)
- LRFN3 (leucine rich repeat and fibronectin type III domain containing 3)
- PRR4 (proline rich 4)
- NPIPB3 (nuclear pore complex interacting protein family member B3)
- CTSD (cathepsin D)
- NFKBIB (NFKB inhibitor beta)
- ID1 (inhibitor of DNA binding 1)
- CST3 (cystatin C)
- AKIP1 (A-kinase interacting protein 1)
- THBS3 (thrombospondin 3)
- NPDC1 (neural proliferation, differentiation and control 1)
- SCPEP1 (serine carboxypeptidase 1)
- OSGIN1 (oxidative stress induced growth inhibitor 1)
- FSTL3 (follistatin like 3)
- PDPR (pyruvate dehydrogenase phosphatase regulatory subunit)
- CORO7 (coronin 7)
- NFKBIL1 (NFKB inhibitor like 1)
- KIAA0319L (KIAA0319 like)
- SLC1A5 (solute carrier family 1 member 5)
- EVPL (envoplakin)
- RAB3D (RAB3D, member RAS oncogene family)
- SPAG4 (sperm associated antigen 4)
- CLDN1 (claudin 1)
- EXO5 (exonuclease 5)
- CASP3 (caspase 3)
- FLT4 (fms related receptor tyrosine kinase 4)
- GPS1 (G protein pathway suppressor 1)
- CTC1 (CST telomere replication complex component 1)
- SKI (SKI proto-oncogene)
- NME4 (NME/NM23 nucleoside diphosphate kinase 4)
- H2BC11 (H2B clustered histone 11)
- FBRS (fibrosin)
- RNF121 (ring finger protein 121)
- TMEM53 (transmembrane protein 53)
- GMPR (guanosine monophosphate reductase)
- ADAM15 (ADAM metallopeptidase domain 15)
- PTPRU (protein tyrosine phosphatase receptor type U)
- NES (nestin)
- ZC3H3 (zinc finger CCCH-type containing 3)
- LRFN4 (leucine rich repeat and fibronectin type III domain containing 4)
- GMEB1 (glucocorticoid modulatory element binding protein 1)
- UNC93B1 (unc-93B1 regulator of TLR signaling)
- CHKB (choline kinase beta)
- MVD (mevalonate diphosphate decarboxylase)
- TNFRSF12A (TNF receptor superfamily member 12A)
- PORCN (porcupine O-acyltransferase)
- PLEKHB1 (pleckstrin homology domain containing B1)
- CAMK1 (calcium/calmodulin dependent protein kinase I)
- RNF208 (ring finger protein 208)
- MPG (N-methylpurine DNA glycosylase)
- CLBA1 (clathrin binding box of aftiphilin containing 1)
- IL17RA (interleukin 17 receptor A)
- VIPR1 (vasoactive intestinal peptide receptor 1)
